CPC006 A673 6H-BRD-K28907958-11.1
Homo sapiens, Enrichr library LINCS L1000 Chem Pert

Set type: genes differentially expressed after treatment with a drug or compound
Resource: https://clue.io/

Up-regulated or higher (135):
ADAMTS7, UTP25, GGCX, AKR1B1, CA14, MVB12B, PGR, GREM2, IL13RA1, HNF4G, NPM1, DGKI, CMC2, SYK, OPLAH, H2BC8, FGF5, CEP76, ABCA5, FGA, COL10A1, STK38, SPAG7, C1orf54, IRF5,
ARL6IP1, ERAP1, FEN1, TARBP1, AIF1, CFH, CALU, EN1, GLP2R, BCAR3, REG1CP, LAP3, ATP2B2, CALD1, HAVCR1, DGCR11, DSN1, AURKA, CD4, HOMER2, GP5, HYMAI, GOLGA2, HFE, CHD8,
EDEM3, DPM2, ZBTB35, ITGA2B, GABRA4, CRB1, GYPA, EGFR, CARMIL1, ANGPTL2, DNAAF2, GCFC2, CACNB2, ARHGAP33, C11orf71, JPT2, RAMP2, ARID5B, ZNF83, UBQLN2, POLE2, FZD8, DTL, GZMA, CMPK1,
ADCYAP1, CTRL, COPZ2, CLIP1, FBXL12, BBX, PRKG1, BCL7A, EIF1AX, BCLAF1, COQ8A, SMNDC1, APOA1, SORBS3, SH3BP5, TCP10L3, AQP1, CSNK2A1, CTNS, ZNF821, C6orf62, EDA, AASS, PTPRF, FAM149B1,
AK2, CD44, DLAT, DUSP5, ARHGAP35, BCL10, CCR9, NMT1, PSMA2, CACNG4, PRCP, EPAS1, CACNG5, ZNF862, NABP1, SPACA9, SMC1A, NCAPD3, HTR5A, UTP14A, ATP2B3, CCL25, ARHGEF7, GYS1, CASP10,
GPR107, PWP1, CAPN10, H2AC11, CCDC59, ARID1A, FMO2, SOX2, PMAIP1, PKP3

Down-regulated or lower (87):
ABCC8, ABHD2, ACOT7, ADCK2, AGGF1, AGRN, AJAP1, ALDH9A1, ALDOA, APAF1, ASB1, ATG4A, ATP5MJ, BCKDHB, BCLAF1, BIN3, BTD, BTF3P11, CCL22, CDHR1, CDK10, CFLAR, CILP, CLEC1B, COG7,
COIL, COL18A1, COL4A3, COPB2, CRY2, CYP2E1, DAXX, DBH, DECR2, DEFB1, DSP, ECEL1, EDF1, EEF1A1, EGFR, ELK4, EPS8L2, ERBB2, FAM135A, FGFR1, GABRR2, GBE1, GRID2, GRM1, GRN,
GYG2, H2BC8, HBS1L, HLA-DOA, IGHM, IL17RC, ITSN1, KATNA1, KIF22, MEAK7, MELK, MYL9, NCKAP1, NENF, NPEPL1, NUP98, OXCT1, PCLAF, PKLR, PRUNE1, REEP4, RPL18, RPL39L, RREB1, SEC63,
SERPINB13, SLC27A3, SOX11, ST7, STAT5B, TALDO1, TANC2, TIMELESS, TIMM22, WNT7A, WSB2, ZNF586
